# pizotifen-5491

Organism: Homo sapiens
Source: Harmonizome dataset CMAP Signatures of Differentially Expressed Genes for Small Molecules
Set type: small molecule perturbation
Association: gene-small molecule associations by differential expression of gene following small molecule perturbation
Measurement: gene expression by microarray

Increased expression (100):
AMPD1 FGL1 RRBP1 INO80B GABPA SPTLC2 STX3 ITK TICAM1 MAFF MBTPS2 KCNH2 COL6A3 KPLCE NECAP2 ANKRD55 TFPI PYGB TJAP1 KLF2 TEX15 CCDC93 CATSPERZ DDIT3 IFIT1
ABHD17B PAFAH2 SLCO4C1 PPARD LMTK1 MTSS1 SVEP1 OPRL1 ARHGEF1 TNFRSF11A PLAU ETV5 ELK3 PRKAR2A PRKAG2 ALDOB SLC49A3 TRIM10 GPATCH4 CTNS COL6A1 OGFR TSPAN32 ALPG SOX5
RABEP2 RIGI BIRC7 ACRV1 KCNK12 DLGAP4 JUN ELN SLN ZNF37BP PML PLCG1 CASP2 ADGRF5 MAN1A2 TNFRSF11B DDX60 MZF1 VAC14 RIMBP2 ATF3 ADAM20 RRN3P1 HCG4B EGR1
FOXN2 RAG1 TMEM209 BHLHE40 PCSK6 NCOA2 SENP5 TRBC1 LRCH4 TCP10L FEZ2 SPEG PDIA4 SIGLEC7 TRPM2 ZNF230 NUMA1 OASL CILP USP2 IFI27 CDC25C PIGN ZNF174 COPZ2

Decreased expression (98):
NR1H2, L2HGDH, PRRG4, USB1, ZNF701, OGDH, ST3GAL5, FGGY, CRYBG3, ONECUT2, ADGRG2, TRMT2A, GAB2, INO80D, FOXRED2, B3GNT4, RAPGEFL1, NIPAL2, AFF4, WDCP, PRODH, SLC16A10, C1QTNF3, ACIN1, SUZ12P1,
POLL, ADTRP, PARPBP, PKN1, ETAA1, PTK6, PLPPR2, PLCB3, CDK3, CCNL2, ASPHD1, NPIPB15, GABRB2, CHKB, PGAP1, NPFFR1, ATG9A, PITX2, LCP1, ZC3H3, SCMH1, IRF2BP1, RNF2, PLIN3, USP5,
PCBP4, TBCCD1, NOL12, ITPKB, IRF2, IDI2-AS1, LOC730101, FADS3, SULT1E1, RAB4B, ALDH4A1, WDR91, BRPF1, COQ6, NKAIN1, THNSL1, PODXL2, MCM5, BBC3, PRKX, SPSB1, MMP9, ITGA3, ABHD4, SPINK4,
FILIP1L, VGF, TMEM134, BACE1, PANK4, STEEP1, PIGZ, SLC37A1, PACSIN3, PARD6A, ZNF250, NT5C, KCNMB3, CEP170B, RPUSD2, PPP1R3C, TLR5, GNG4, SPINK5, LZTS3, ARHGAP19, ARHGEF3, CCDC51
